Gene set: doxylamine-1973
Species: Homo sapiens
Database: Harmonizome dataset CMAP Signatures of Differentially Expressed Genes for Small Molecules
Set type: small molecule perturbation
Association: gene-small molecule associations by differential expression of gene following small molecule perturbation
Measurement: gene expression by microarray

Increased expression (99):
MGAM, GIN1, FTH1, EIF4E, USP46, MYL10, STAT1, TFDP2, MLLT10, FCGR2C, THAP12, LSM5, TRD, ZNF609, BMAL1, TSPYL2, ANKRD12, DEAF1, ZNF83, MAGED2, SLC25A24, IL1RAP, B3GNT1, DNAJC12, TSFM,
DSN1, PEX13, ZNF302, PALS2, SLC19A1, HIGD2A, CHRNA2, EFR3A, IDS, CD164, ACAP2, ZNF197, NEK7, PIK3IP1, HIRA, RABGAP1L, PCDH7, SLC8B1, TFG, LILRB3, SUGP1, PPP1R13L, UBXN2B, MAN1A1, ZNF696,
BBIP1, SDHAF3, BEX1, TINF2, SLC16A1, AACS, SKAP2, CETN1, TRHDE, BBS1, FAM106A, ASPH, MTMR2, RAB7A, PPP1R7, BBX, MNS1, PRKACB, AAK1, FN1, KCNS1, LIN7C, TBL1XR1, KIFC1, PLCD1,
MAGT1, ASB8, CASP7, NIPAL2, CYB561, APBB2, HTR3A, RAD23B, ENPP2, COG5, VDR, KDM2A, DMBT1, PLA2G6, NFAT5, IRAK3, CD2AP, RNF121, SAT1, CHD9, PPM1B, RABGGTB, AVL9, ABHD3

Decreased expression (99):
ACO1, ADAM23, AIRIM, ANAPC2, ANKZF1, ANXA6, AP1G1, APH1B, APOBR, ATXN2, BCL7C, BTNL3, CDK5RAP2, CEND1, CHST5, CMAS, COPS7B, CORO7, CRYBB2P1, DBF4B, DCAF16, DGCR11, DOK3, DPH2, DRAP1,
ERCC2, FANCE, GALNT6, GIT1, GMEB1, GOLM1, GTF3C4, GTF3C5, HARS1, IFI30, IFITM3, INTS9, IRF1, ITFG1, ITGA10, JUNB, KCTD15, KRI1, KRT38, LRRC37A3, LRRK1, LTB, MAD2L1BP, MAPK10, MFSD11,
MON1B, MT1HL1, MXRA8, MYBL2, NECTIN2, OR7E156P, OXCT1, PAF1, PCBD1, PCDHGB5, PCNX4, PCSK7, PDCD5, PIK3C2B, PISD, PLEKHM2, PPM1G, PTOV1, PUS1, RRP1, SERTAD3, SGTA, SH3GL1, SLC1A5, SLC27A3,
SLC4A2, SLC9A1, SMYD5, SND1, ST3GAL5, STX4, TAC3, TARS2, TM7SF2, TMED1, TRIM26, TSEN2, TWF2, UBA5, USB1, WNT10B, XPO4, YARS2, ZDHHC18, ZDHHC6, ZDHHC7, ZNF282, ZNF8, ZNRD2
